Gene list: LJP008 HCC515 24H-methylstat-3.33
Species: Homo sapiens
Database: Enrichr library LINCS L1000 Chem Pert
Set type: genes differentially expressed after treatment with a drug or compound
Resource: https://clue.io/

Up-regulated or higher (29):
- IGKC (immunoglobulin kappa constant)
- KLF6 (KLF transcription factor 6)
- UBE2J1 (ubiquitin conjugating enzyme E2 J1)
- MMP3 (matrix metallopeptidase 3)
- MTUS1 (microtubule associated scaffold protein 1)
- PERP (p53 apoptosis effector related to PMP22)
- MARCKS (myristoylated alanine rich protein kinase C substrate)
- SQSTM1 (sequestosome 1)
- FNBP1L (formin binding protein 1 like)
- NEBL (nebulette)
- TPD52 (tumor protein D52)
- ARL4A (ARF like GTPase 4A)
- AQP3 (aquaporin 3 (Gill blood group))
- MAN1A1 (mannosidase alpha class 1A member 1)
- DUSP6 (dual specificity phosphatase 6)
- RPS4Y1 (ribosomal protein S4 Y-linked 1)
- TFPI (tissue factor pathway inhibitor)
- IGKV4-1 (immunoglobulin kappa variable 4-1)
- C1QB (complement C1q B chain)
- PIP (prolactin induced protein)
- PTX3 (pentraxin 3)
- CFD (complement factor D)
- PLEK (pleckstrin)
- PLA2G2A (phospholipase A2 group IIA)
- DUSP1 (dual specificity phosphatase 1)
- ARHGEF12 (Rho guanine nucleotide exchange factor 12)
- RND3 (Rho family GTPase 3)
- HBB (hemoglobin subunit beta)
- TSC22D3 (TSC22 domain family member 3)

Down-regulated or lower (26):
CFI, MSLN, POLG2, FZD7, FOLR1, MMP7, APOL1, ATP6V1D, NPY1R, TMEM97, ADAMTS1, SNAP25, IGFBP5, LUC7L3, TSPAN8, KRT17, IRS1, KCNMA1, FABP6, CDH3, SFRP1, CASK, ADI1, LGALS3BP, SPINK1,
SULT1C2
